Bisphenol A 6623 human GSE17624 sample 2658
Homo sapiens, Enrichr library Drug Perturbations from GEO

Study: GSE17624
Set type: genes differentially expressed after treatment with a drug or compound
Resource: http://www.ncbi.nlm.nih.gov/geo/

Up-regulated or higher (453):
ABHD3, ACADM, ACTL6A, ACTN1, ACTN4, ACTR2, ACTR3, ACYP1, ADI1, AFG3L2, AHCY, AHSA1, ALDH9A1, ALYREF, AMIGO2, AMOTL2, AMZ2, ANLN, ANP32A, ANP32B, ANXA2P2, ANXA3, ANXA5, AP3S1, ARCN1,
ARF4, ARL6IP4, ARMC1, ARPC1B, ARPC2, ARPC3, ATF4, ATP1B1, ATP5F1A, ATP5MC3, ATP5ME, ATP5MG, ATP5MK, ATP5PF, ATP6V1G1, BCAP31, BMI1, BTBD1, BTBD3, BTF3, BUB1B, BZW1, C12orf57, C19orf33, C19orf48P,
C1QBP, CAP1, CAPZA1, CAV1, CBX1, CBX3, CCDC43, CCN1, CCN2, CCNB1, CCND1, CCT2, CCT3, CCT6A, CCT7, CCT8, CD164, CDC20, CDCA4, CDIPT, CDK4, CEBPB, CENPW, CHCHD1, CHCHD10,
CHMP5, CIAO2A, CIB1, CISD1, CLDN1, CLIC1, CMSS1, CNIH1, CNN3, COPB1, COPS5, COTL1, COX7A2, COX7A2L, COXFA4, CREG1, CRY1, CSRP1, CTNNAL1, CTSA, CTSV, CYSTM1, DAZAP1, DCTN3, DDX21,
DDX24, DDX39A, DENND6A, DHCR24, DHRS2, DHX9, DNAJB11, DNTTIP2, DPM1, DUSP6, DUT, DYNLL1, DYNLT1, DYRK2, EDF1, EEF1B2, EFNB2, EI24, EIF3CL, EIF3D, EIF3I, EIF3M, EIF4H, EIF5, ELOC,
EMG1, EMP1, ENOPH1, EPCAM, ERRFI1, ESRP1, ETFA, EXOSC8, EXOSC9, FABP5, FAM177A1, FAT2, FLNA, FOLR1, FTH1, FUNDC1, FZD6, GAR1, GCSHP5, GDI2, GET1, GGH, GHITM, GJA1, GMNN,
GPX1, GSTO1, GSTP1, GTF2A1, GTF2IP1, GTF3C6, H1-2, H2AC19, H2AZ1, H4C3, HACD2, HDAC1, HERPUD1, HIF1A, HIGD1A, HINT2, HMGB2, HMGB3, HMGN1, HMGN3, HNRNPA1L2, HNRNPA2B1, HNRNPDL, HNRNPH1, HNRNPK,
HNRNPR, HSD17B7, HSP90AB1, HSP90B1, HSPA5, HSPA8, HSPE1, HYOU1, IARS1, IARS2, ID1, IDH1, IDI1, ILF2, INTS13, IPO8, IRF2BPL, ISCU, ISOC1, ITGAV, JTB, KARS1, KCMF1, KIAA1191, KPNA2,
KPNB1, KRT10, LAMTOR1, LAP3, LARP1, LBR, LCLAT1, LDHB, LMNB1, LOC100129361, LOC100510525, LYPLA1, MAD2L1, MAGEA3, MAGEA6, MAL2, MALAT1, MAP2K1, MCM3, MDH2, METTL5, MICOS10, MIR21, MLEC, MLF2,
MMADHC, MORF4, MORF4L1, MPLKIP, MRFAP1, MRPL3, MRPL33, MRPS7, MSMO1, MT-ND6, MT1HL1, MTCH1, MTHFD1, MTHFD2, MTIF2, MTPN, MYL12A, MYL12B, NABP2, NAE1, NAP1L1, NARS1, NCKAP1, NDUFA1, NDUFAB1,
NDUFB1, NDUFC2, NDUFS5, NEDD8, NELL2, NICOL1, NME1, NOP58, NORAD, NPM1, NUCKS1, NUCLEOLIN, NUP43, NUSAP1, NUTF2, NXN, OAT, ODC1, OGDHL, OSBPL8, OSTC, P4HB, PABPC3, PAPSS1, PARK7,
PDHB, PDIA6, PEA15, PEG10, PET100, PFDN2, PFN2, PGRMC1, PHB1, PIGY, PLK2, PLS3, PODXL, PPA1, PPCS, PPIB, PPIF, PPP2CB, PRC1, PRDX4, PRKAG1, PRPF8, PRRC1, PRXL2C, PSMA1,
PSMA4, PSMA7, PSMB1, PSMB3, PSMB4, PSMB6, PSMC2, PSMC6, PSMD14, PSMD2, PSMD3, PSMG1, PTGES3, PTMAP5, PTP4A2, RACGAP1, RAD21, RAD51AP1, RAI14, RAN, RARS1, RBM3, RBMS1, RBX1, RCC2,
RCN2, RHOC, RND3, RNPS1, RPA2, RPL22L1, RPL36A, RPL36AL, RPL5, RPL6, RPS13, RPS14P3, RPS25, RPS26, RPS29, RPS8, RPS9, RRM2, RSL24D1, RSRC2, RUMY4, S100A11, S100A16, SCOC, SCP2,
SEC61B, SEC61G, SEM1, SERBP1, SERINC3, SETP4, SF3B5, SHCBP1, SLC7A11, SLC7A5, SLIRP, SMIM26, SNRPB2, SNRPD3, SNRPF, SNRPG, SOD1, SPIN1, SRP19, SRP9, SRRM1, SRSF2, SRSF9, SRXN1, SSR1,
SSR2, SSR4, STOML2, STRAP, STT3A, SUB1, SUMO1, SUMO2, SUMO4, TAGLN2, TALDO1, TBCA, TCEAL9, TGFBI, TIMM10, TIMMDC1, TLNRD1, TM9SF2, TMA7, TMED2, TMED7, TMED9, TMEM123, TMEM14A, TMEM14B,
TMEM14C, TMEM167A, TMEM181, TMEM192, TMEM258, TMPO, TMSB4X, TMX1, TNNC1, TOMM20, TOMM22, TOMM6, TOP1, TOP2A, TOP2B, TPD52L1, TPM4, TRA2B, TRIM44, TUBB3, TUBG1, TUSC1, TVP23B, TXN, TXNRD1,
UBA2, UBA3, UBE2E1, UBE2E3, UBE2H, UBE2S, UBL5, UFD1, UQCR10, UQCRB, UQCRC2, USP1, VAMP8, VBP1, VDAC3, VOPP1, WASHC2C, WDR82, XPOT, YWHAB, YWHAE, YWHAG, YWHAQ, ZIC2, ZMAT2,
ZMPSTE24, ZNG1A, ZWINT

Down-regulated or lower (147):
EEF1A1P9 RPL27 GPI TAF6 ENO1 EEF1G RPS17 UBE2NL RPL35A CAPNS1 COX6A1 SLC25A5 KRT18 SCGB2A1 PCBP1 DCAF6 SLPI BNIP3 RPS3A NBPF20 TUBB4B RPS15 RPL8 RPS19 TMSB10
LGALS3 SLC2A1 FOXJ1 PKM ALDOA ALDOC NONO S100A6 RNF167 UCP2 PGK1 RPS18 RPL32 MT-CO3 RPL7A RPL12 SNAPIN ACP2 ANXA2 RPS6 TXNIP ACTB TUBB IFITM3 TPT1
GAPDH RPL34 RPL39 HNRNPA1P10 TPI1 RPLP0 HUWE1 LETMD1 MAGED1 FSTL1 NACA UBC MT-ND3 RPS15A NDRG1 ADM MRPL49 STX18 CD81 UBB HMGN2 WDR45B PPP2R1A AP2M1 MT-ND4
DDOST STC1 KRT19 RPS14 HLA-B IGFBP3 RPL13A MMP10 GPX4 GNAS RPL24 S100A4 TUBA1B RPL9 RPL13 MT-ND2 FAU LINC00520 DECR2 MIF BNIP3L APEX1 AGRN RPL31 MT-CO2
FJX1 RPL17 RPL3 RPL23A MT-CO1 YBX1 TUBA1C PTPRO RPS23 ATP6V1E1 LDHA RPS11 LAMTOR2 SRP68 RPS20 RBM23 MAL PPIA EEF1A1 RPS2 RPL41 RPSA TRMT5 RPLP0P6 AKT1
CFL1 MT-ATP6 TSPAN1 RPS28 HINT1 RPL19 ACTG1 TIMM21 IGFBP2 PGAM1 CUTA CRIP2 S100A10 FAM162A DDIT4 UBA52 RPS4X ANXA4 FTH1P5 RPL30 MARCKSL1 EMC4
